Set: AF-40-QU33_0.1uM
Species: Homo sapiens
Database: Harmonizome dataset NIBR DRUG-seq U2OS MoA Box Gene Expression Profiles
Description: Dose=0.1uM, N-[4-[(4aR,8aS)-3,4,4a,5,6,7,8,8a-octahydro-2H-quinoline-1-carbonyl]phenyl]-4-fluorobenzamide, 11-beta-Hydroxysteroid Dehydrogenase Type 1 (11beta-HSD1) Inhibitors targeting HSD11B1 (Novartis, 11682374)
Link: https://pubchem.ncbi.nlm.nih.gov/compound/11682374
Set type: drug perturbation
Association: gene-drug perturbation associations by differential expression of gene following drug perturbation
Measurement: gene expression by RNA-seq

Increased expression (37):
PQBP1, PHPT1, TMEM258, MCM4, UBA52, TRMT112, RPL37A, MTA3, OLFML3, COX8A, PLCB3, SCN4A, C12orf57, CRYAB, LGALS1, CTSA, NDUFB10, EIF5AL1, APEH, CORO1C, POLR2L, SNRPB, RPS15, KRT18, RHOG,
MAN2B1, APRT, RPS27, FAU, ELOB, NHP2, EXOSC10, BLVRB, SSR4, NDUFA13, RPL15, CD81

Decreased expression (17):
KPNA6, ACTG1, TPM1, HNRNPAB, FRY, CLPTM1L, ELAVL1, RPL3, LRRC37B, ZNF672, RAB24, SRXN1, SLC7A5, STX3, ARPC2, ATP6V0C, CHST14
